Gene set: BRD-K19295594_-666_HEPG2_6.0_h_11.1_um
Species: Homo sapiens
Database: Harmonizome dataset LINCS L1000 CMAP Signatures of Differentially Expressed Genes for Small Molecules
Set type: small molecule perturbation
Association: gene-small molecule associations by differential expression of gene following small molecule perturbation
Measurement: gene expression by L1000 assay

Increased expression (91):
- 1060P11.3
- ABAT (4-aminobutyrate aminotransferase)
- ADM (adrenomedullin)
- ALDH1A3 (aldehyde dehydrogenase 1 family member A3)
- ARHGEF2 (Rho/Rac guanine nucleotide exchange factor 2)
- ASNS (asparagine synthetase (glutamine-hydrolyzing))
- ATF3 (activating transcription factor 3)
- AXL (AXL receptor tyrosine kinase)
- BHLHE40 (basic helix-loop-helix family member e40)
- BTG2 (BTG anti-proliferation factor 2)
- CARS1 (cysteinyl-tRNA synthetase 1)
- CCL20 (C-C motif chemokine ligand 20)
- CCN1 (cellular communication network factor 1)
- CD9 (CD9 molecule)
- CDKN1C (cyclin dependent kinase inhibitor 1C)
- CEACAM6 (CEA cell adhesion molecule 6)
- CEBPG (CCAAT enhancer binding protein gamma)
- CHIC2 (cysteine rich hydrophobic domain 2)
- COG5 (component of oligomeric golgi complex 5)
- DDIT3 (DNA damage inducible transcript 3)
- DDIT4 (DNA damage inducible transcript 4)
- DEPP1 (DEPP autophagy regulator 1)
- DUSP5 (dual specificity phosphatase 5)
- DUSP6 (dual specificity phosphatase 6)
- EGR1 (early growth response 1)
- EGR3 (early growth response 3)
- EIF5A (eukaryotic translation initiation factor 5A)
- ELF3 (E74 like ETS transcription factor 3)
- EPS8 (EGFR pathway substrate 8, signaling adaptor)
- ETS2 (ETS proto-oncogene 2, transcription factor)
- FLNB (filamin B)
- FOSB (FosB proto-oncogene, AP-1 transcription factor subunit)
- FOSL1 (FOS like 1, AP-1 transcription factor subunit)
- FOSL2 (FOS like 2, AP-1 transcription factor subunit)
- GADD45B (growth arrest and DNA damage inducible beta)
- HBEGF (heparin binding EGF like growth factor)
- HERPUD1 (homocysteine inducible ER protein with ubiquitin like domain 1)
- HES1 (hes family bHLH transcription factor 1)
- ID1 (inhibitor of DNA binding 1)
- ID2 (inhibitor of DNA binding 2)
- IER2 (immediate early response 2)
- IER3 (immediate early response 3)
- JUN (Jun proto-oncogene, AP-1 transcription factor subunit)
- JUNB (JunB proto-oncogene, AP-1 transcription factor subunit)
- KDM4B (lysine demethylase 4B)
- KLF10 (KLF transcription factor 10)
- KLF2 (KLF transcription factor 2)
- KLF6 (KLF transcription factor 6)
- LDLR (low density lipoprotein receptor)
- LGR5 (leucine rich repeat containing G protein-coupled receptor 5)
- MAFF (MAF bZIP transcription factor F)
- MAP1B (microtubule associated protein 1B)
- MBNL2 (muscleblind like splicing regulator 2)
- MCL1 (MCL1 apoptosis regulator, BCL2 family member)
- MT1E (metallothionein 1E)
- MT1G (metallothionein 1G)
- MT1H (metallothionein 1H)
- MT1HL1 (metallothionein 1H like 1)
- MT1X (metallothionein 1X)
- MTHFD2 (methylenetetrahydrofolate dehydrogenase (NADP+ dependent) 2, methenyltetrahydrofolate cyclohydrolase)
- MTSS1 (MTSS I-BAR domain containing 1)
- MYC (MYC proto-oncogene, bHLH transcription factor)
- NEDD9 (neural precursor cell expressed, developmentally down-regulated 9)
- NFE2L2 (NFE2 like bZIP transcription factor 2)
- NFIL3 (nuclear factor, interleukin 3 regulated)
- NIBAN1 (niban apoptosis regulator 1)
- NR4A1 (nuclear receptor subfamily 4 group A member 1)
- NR4A2 (nuclear receptor subfamily 4 group A member 2)
- PER1 (period circadian regulator 1)
- PHLDA1 (pleckstrin homology like domain family A member 1)
- PHLDA2 (pleckstrin homology like domain family A member 2)
- PLCB1 (phospholipase C beta 1)
- PMAIP1 (phorbol-12-myristate-13-acetate-induced protein 1)
- PPARG (peroxisome proliferator activated receptor gamma)
- PSAT1 (phosphoserine aminotransferase 1)
- PTX3 (pentraxin 3)
- RHOB (ras homolog family member B)
- SERPINE1 (serpin family E member 1)
- SIK1 (salt inducible kinase 1)
- SMAD3 (SMAD family member 3)
- SPINK1 (serine peptidase inhibitor Kazal type 1)
- STK39 (serine/threonine kinase 39)
- TF (transferrin)
- TGFBR3 (transforming growth factor beta receptor 3)
- TRIB1 (tribbles pseudokinase 1)
- VEGFA (vascular endothelial growth factor A)
- VWF (von Willebrand factor)
- YARS1 (tyrosyl-tRNA synthetase 1)
- ZBTB20 (zinc finger and BTB domain containing 20)
- ZFP36 (ZFP36 zinc finger CCCH-type)
- ZFP36L1 (ZFP36 like 1 zinc finger CCCH-type)

Decreased expression (37):
GAL, SLC4A4, PCNA, DCN, SPON1, S100A8, H2AX, HSPA8, MDH1, MMP9, PTDSS1, RSRP1, SLC1A1, RARRES1, TFRC, OXA1L, SELL, MCAM, POSTN, MUC16, PLK1, FGFR2, ANPEP, KRT17, KIF20A,
KHDC4, PROM1, CDC25A, HSPA1A, SORL1, CDCA4, SKP2, METTL3, CCNG1, HIGD2A, SDC2, ATP5MC3
